Organism: Mus musculus
Source: Enrichr library RNAseq Automatic GEO Signatures Mouse
Set type: genes differentially expressed between conditions of a GEO RNA-seq study

Up-regulated or higher (249):
Sh2d3c Gzma Phf21a Acap1 Kif21b Htra2 Nebl Rabggta Nt5e Slc20a1 Exoc8 Nsmf S1pr5 Tcirg1 Igf1r Gdf11 Ier5 Miip Rps12 Tmem151a Trav10 Tprg1l Zfp623 Flii Itgam
Top1mt Usp19 Arhgef18 Hgh1 N4bp1 Nanos1 Abhd17b Wbp4 Tanc2 Pxylp1 Mtor Slc29a3 Gss Scamp3 Prag1 Herpud2 Plekha6 Foxp1 Hdgfl2 Srsf5 Nprl3 Zfyve1 Sfi1 Abcc10 Cipc
Jmy Klhl24 Ankrd46 Adamts10 Atp13a3 Armcx3 Pars2 Mpo Arhgef1 Klf3 BC023829 Tmem268 Gprc5a Cd22 Rab24 Secisbp2l Nr1d2 Arhgap4 Tsc22d2 AC149090.1 Baiap3 Rasa3 Ccdc88c Ywhaq-ps3 2510039O18Rik
Ccdc88b Slco3a1 Ccl9 Arhgap45 Fgf13 Rasal3 Pik3cd Cd7 Caprin2 Kcnj8 Fam53a Micall1 Arhgap17 Cacna2d4 Klra9 Dusp7 Spg7 Bcl11b Id2 Sgk1 Pttg1ip Ctdsp2-ps Tnrc18 Fbxl14 Zbtb41
Plekhg5 Ppp1r13b Nedd4l Fam98c Zfp318 Pcnt Prkra Lck Dok2 Adrb1 Pigg Irf2bp1 Dtx1 Arhgap27 Cbx3-ps6 Snx20 Atp13a2 A430033K04Rik Smarca2 Trim62 Pnkp Adcy7 Pabir1 Fam53b Klf2
Tmem185b Sppl2b Paxbp1 Chd3 Dapl1 Ip6k1 Rnf13 Nr3c1 H2-Q10 Il6ra Sptan1 Frat2 Garin3 Map4k2 Washc2 Rnf187 Stard3 Sft2d3 Gm20605 Fibp Pcyt2 Il17ra Ric8a Tafa3 Dapk3
Slc37a1 Zfhx2 H2-Q7 Niban3 St3gal4 Gm20458 Dtx4 Eps8l1 Ddx11 Rnf167 Anks3 Srcin1 Slpi Fam13b Hmgxb3 Spata2l Mylip Ing4 Cd82 Ier2 Epb41 Gm12258 Ifngr2 Adgrg5 Atg2a
Sap25 Timp2 Abtb3 Ppp4r1 Nod1 Zmiz1 Insr Nfkbid Exosc6 As3mt Ankrd9 Ubtd2 Ripor1 Csnk1g2 Tpra1 Ptp4a3 Aqp11 Itgb2 Pbxip1 Cdyl2 Xylt1 Klhl21 Cdkn2d Sf3b2 Ano8
Acss2 Gigyf1 Arhgap5 Ddx54 Pcif1 Ppm1j Zer1 Tmc8 Arl4c Antxr2 Cyth1 Mta1 Lfng Lrrc75a Ahnak Qprt Ncln Klrb1c Zfp36l2 Akap8l Pvr Mapk8ip3 Tmem260 Rnf220 Arhgef39
Slc1a5 Zfp747 Rasgrp2 Pik3r3 Ifitm10 H3f3b Galnt10 Pitpnc1 Ciz1 Tyrobp Tirap Lrig1 Msc Traf4 Plcg1 Sbf1 Trim11 Slc38a7 Tle2 Ypel3 Prdm16 Pkn3 Tesc Dip2b

Down-regulated or lower (250):
1500009L16Rik, Abcb9, Acad9, Acsl5, Actb, Actg1, Actr3, Adam8, Adar, Adgrg1, Agpat4, Akr1a1, Aldoa, Anxa2, Anxa5, Anxa9, Aopep, Ar, Arhgap19, Armc7, Arpc5, Asah1, Atp1a1, Atp5f1c, Atp6-ps,
Avpr2, B3glct, Batf, Bcl2l1, Bdh1, Bpnt2, Bzw1, Cacybp, Calr, Capza2, Ccdc50, Ccnc, Ccne1, Ccni, Cd44, Cd86, Cd96, Cdc37l1, Cdc42, Cdca7l, Cdh23, Cdk12, Cdkn1a, Cep19, Cep43,
Cers6, Clic4, Col23a1, Cpped1, Cpt1a, Crem, Crip2, Csrp1, Ctla2a, Ctla2b, Ctnna1, Ctsw, Cxcr3, Cyp20a1, Cytip, Dcaf1, Dck, Ddost, Dnajc3, Eif1a, Eif2s1, Eif4e, Elf1, Emb, Enpp4,
Epsti1, Ermn, Fam177a, Fignl1, Focad, Fuca2, Gabpb2, Gapdh, Ghitm, Gimap4, Gimap7, Gldc, Glipr2, GM28048, Gm29216, Gm43302, Gm7336, Gmnn, Gng2, Got1, Gphr, Gpi1, Gpr65, Gstt2, Gtf3c5,
Havcr2, Hic1, Hif1a, Hk2, Hmgb3, Hprt1, Ifitm1, Ift52, Igtp, Il18r1, Irf9, Itgax, Itgb3bp, Itih5, Katnbl1, Kcnk7, Kdm4a, Kdsr, Kras, Lamp2, Ldha, Lgals9, Lims1, Ltb, Ly6a,
Ly6c2, Ly6e, Lysmd3, Mapkapk5, Mboat4, Mcur1, Melk, Mif, Mllt3, Mrpl1, Ms4a4b, mt-Co1, mt-Co2, mt-Cytb, mt-Nd1, mt-Nd2, mt-Nd6, Mt1, Mtpn, Naa15, Naa25, Nap1l1, Ndfip2, Nedd1, Nek1,
Ntf5, Nudt21, Ola1, P2ry12, P2ry13, Pals2, Pawr, Pde4d, Pdia3, Pdik1l, Pecam1, Pfkp, Phf6, Pigk, Pim2, Plac8, Plek, Plekha2, Pls1, Plscr3, Polr2b, Ppcdc, Prdx2, Psma2, Psmc6,
Psmd14, Psme1, Ptgr1, Qtrt1, Rab1a, Rabgap1l, Rap1a, Raph1, Rbm3, Rmdn2, Rnf125, Rnf157, Rpl17-ps10, Rpl3, S100a4, Sacm1l, Septin7, Serac1, Serpinb6b, Serpinb9, Serpine2, Aig1, Sh3bgrl, Shmt1, Slc25a4,
Slc25a5, Slc35b1, Smad2, Smyd2, Snx21, Spryd7, Ssr2, Stat1, Suclg2, Tagln2, Tamm41, Tcea1, Tdg, Tent5c, Tex2, Tgtp2, Themis, Tigit, Tlr6, Tmbim4, Tmem163, Tmem68, Tmem97, Tnfrsf8, Tor3a,
Lcp1, Tpi1, Trbv16, Trim12c, Trim21, Trim36, Trim59, Trmu, Trp53, Tspan14, Tspan3, Ttll1, Tyw2, Ube2a, Ube2n, Unc119b, Vim, Vmp1, Xcr1, Ywhah, Zbtb32, Zfp143, Zfp207, Zfp418, Zfp951

Gene list: Virus-Specific Immunization Igg Aifnar1 GSE129827 1
Study: GSE129827
